Organism: Rattus norvegicus
Source: Enrichr library DrugMatrix
Set type: genes differentially expressed in rat or human cells and tissues after a compound
Resource: https://ntp.niehs.nih.gov/drugmatrix/

Up-regulated or higher (310):
Acp5, Acta2, Acyp1, Adgre5, Adora3, Akr1a1, Akr1b1, Apoe, Arfgef1, Arhgap27, Arhgap45, Arhgdib, Arid1a, Asxl1, Atp1b3, Atp5f1c, Atp5mc2, Atp6v1c1, Bach1, Banf1, Bcas2, Bms1, Bpgm, Bri3, Bsg,
C17h6orf62-ps1, C1h11orf58, C1qb, C1qc, Cabin1, Calm2, Capn15, Ccdc47, Ccl5, Cd36, Cd48, Cd53, Cd63, Cdc42, Cdipt, Cenatac, Chd3, Chd4, Clic2, Clic5, Clu, Cndp1, Coa5, Col4a1, Copb2,
Copz1, Cox7a2l, Cox7b, Cp, Cpt1a, Creg1, Ctbp1, Ctcf, Ctdsp1, Ctss, Ctsz, Cuta, Cxcl10, Cxcl12, Cyb561a3, Cybc1, Dapk1, Dazap1, Degs1, Dek, Dennd4b, Dennd5a, Dhrs1, Dnase1l3, Dock8,
Dohh, Drosha, Dstn, Dusp2, Echdc2, Eif3g, Entrep3, Ep300, Ercc3, Erp29, Esam, Etnk1, Ets1, Eva1b, Exoc3l4, Ezh1, Faap24, Fam111a, Fbxl5, Fbxw11, Fcgr3a, Fcna, Fech, Fermt3, Flna,
Fmnl1, Foxn3, Fuca1, Furin, Gda, Gga3, Glmp, Glod5, Grn, Gsta2, Gstt3, Gtpbp2, Hadh, Hck, Helz, Hipk1, Hmox1, Hnrnpa1, Hnrnpf, Hrg, Iah1, Ibsp, Id3, Idh3g, Ifrd2,
Il16, Il2rg, Inhbe, Iqgap3, Isyna1, Itgb2, Itm2c, Jak3, Kansl2, Kcna2, Khk, Pnp, Kmt2b, Kmt5c, Lamp1, Lck, LOC120101643, LOC366772, LOC641523, LOC685020, Lrba, Lrg1, Lrp1, Lsp1, Ltbp4,
Ly86, Macroh2a1, Man1c1, Map2k5, Map3k12, Mast3, Mat2b, Mbd3, Mbtps1, Mesd, Mfge8, Mgat3, Mmp2, Mob1a, Mpc1, Mrpl17, Mtrf1l, Myh9, Nap1l4, Ndel1, Ndufb8, Ndufs7, Nherf1, Niban2, Nlgn2,
Nop53, Nop58, Notch1, Npm1, Nptxr, Numa1, Or7a38e, Orm1, Ostf1, Oxa1l, Pcna, Pgap6, Pik3cd, Pilrb2l2, Plac8, Plcg1, Pld2, Plec, Pnpla2, Pnrc1, Pnrc2, Pola2, Pole4, Popdc2, Ppp1cc,
Ppp1r12c, Ppp1r18, Ppp2r1b, Ppp4r3a, Prdx1, Prdx2, Prex1, Prf1, Prpf38a, Prph, Psma1, Psma2, Psma6, Psmb10, Psmb7, Psmb9, Psmc2, Psmc4, Psme1, Ptp4a3, Pttg1ip, Puf60, Pycard, Rack1, Rad23b,
Rarres2, Rasa3, Rfc1, RGD1561181, Rgr, Rhog, Rmnd5a, Rnf10, Rpl10, Rpl10a, Rpl12, Rpl29, Rpl39, Rps10, Rps15, Rps19, Rps20, Rps3a, Rps6, Rraga, RT1-Da, S100a9, Sae1, Scn4a, Sdhb,
Selenop, Selenow, Septin1, Septin4, Serpinb9, Sert1, Sesn1, Sft2d1, Shank3, Slc25a3, Slc45a3, Slc48a1, Slc7a7, Slpi, Smad5, Smco4, Smim29, Smpd1, Snx3, Sp140, Sptbn1, Srm, Srsf11, Srsf5, Stk10,
Stmp1, Strn4, Syk, Tagln, Tbc1d2b, Thpol1, Tln1, Tmcc2, Tmem176a, Tnf, Tns1, Tpm4, Trak2, Trim28, Trrap, Tsc22d1, Ttyh3, Tuba1b, Tubb5, Ubqln4, Ubr4, Unc45a, Vcam1, Vps29, Vsir,
Wbp2, Wipf1, Ypel3, Ypel4, Ywhah, Zcchc7, Zeb1, Zfp384, Zfp410, Znrf1

Down-regulated or lower (290):
Abhd8, Abi1, Abi3bp, Acaa2, Acd, Akap17a, Alad, Alas2, Ankrd10, Ankrd13c, Anp32e, Ap2m1, Arf4, Arf5, Arid2, Arl2bp, Arl5c, Arl8b, Asic3, Atg12, Atp2b1, Atp5f1a, Atp6ap2, Atp6v0b, Atp6v1a,
B3GNT1, Baat, Bnip3l, Brk1, Btf3, Bzw2, C1h9orf40, C1qbp, Ca2, Carhsp1, Casp2, Cblb, Ccl6, Cd74, Cdc50a, Cdca4, Cdk1, Cdk11bl1, Cdkn2c, Cdv3l1, Ceacam9, Chmp5, Chordc1, Chst10, Ciao2b,
Cib1, Cic, Cks2, Clcn1, Clk3, Clta, Cltc, Cnot10, Cops2, Cops4, Cr1l, Cstb, Cul3, Cxcl11, Cxxc5, Ddx21, Ddx6, Dhx38, Diaph1, Dnaja2, Dnajc9, Dnpep, Dusp7, Dync1i2, Dyrk2,
Ece1, Eef1b2, Efr3a, Eif4e, Erap1, Fmnl2, Fmnl3, Fundc1, G3bp2, Gars1, Gata1, Ghdc, Gle1, Glrx3, Glul, Gmfg, Gpbp1, Guk1, Haus4, Hdac1, Hdip1, HIAT1, Hif1a, Hk1, Hmbs,
Hmgb1, Hmgn1, Hmgn3, Hnrnpk, Hnrnpm, Hspa8, Hspe1, Hypk, Ikzf5, Il18, Irf7, Itpa, Jchain, Jmjd1c, Katnbl1, Kdelr2, Kmt2c, Krcc1, Lamtor2, Lcp1, Ldhal1, LOC120102456, LOC685548, LOC690109, Lsm5,
Luc7l2, Lyl1, Lypla2, Lyz2, Man1a1, Marcks, Memo1, Mfn2, Mgmt, Mier1, Mif, Minpp1, Mki67, Mknk1, Mmp14, Morc3, Mphosph8, Mrpl28, Mrps30, Mrps5, Msl2, Mta2, Mthfd2, Mtpn, Mxd4,
Mybl2, Nap1l1, Ndufa5, Cbfb, Nipsnap3a, Nme2, Npc2, Nsmaf, Nup107, Nup210, Nup93, Nxt1, Oas1k, Pacc1, Pacsin2, Pan3, Park7, Pcbp1, Pgam1, Phb2, Pip4k2a, Pon2, Ppa1, Ppp1cb, Prc1,
Prmt2ip, Prps1, Prpsap2, Prr13, Psma4, Psma5, Psmb4, Psmd2, Psme2, Ptpn11, Ptpn6, Pts, Qki, Racgap1, Ran, Rapsn, Rbbp7, Rbis, Rbm10, Rbm3, Rita1, Rnase4, Rnasek, Rnpc3, Rpl13a,
Rpl23, Rpl35a, Rpl6, Rps11, Rps5, Rps7-ps20, Rps8, Rpsa, Rsad2, RT1-DMb, Samd9, Sdcbp, Selenof, Serbp1, Serpini2, Sertad2, Sfpq, Shmt2, Sik1, Slc30a9, Slc40a1, Slc7a12, Smap2, Snrnp27, Snrpb,
Snrpel1, Sod1, Son, Spon2, Spop, Srrm2, Ssr2, St3gal5, St3gal6, Stk38, Stmn1, Stt3b, Sub1, Syvn1, Tacc3, Tacr1, Tada1, Tagln2, Taldo1, Tardbp, Tceal8, Tcf7, Tcp1, Tfrc, Timm10,
Timm23, Tmed7, Tmed9, Tmem256, Tmod1, Tmpo, Tpt1, Trappc13, Trim27, Trnt1, Tsc22d4, Tspan3, Tubb4b, Txn1, Tyrobp, Uba2, Ube2j2, Ubl3, Ufl1, Uhrf2, Uqcrh, Urod, Usp18, Usp33, Vamp4,
Vdac2, Vdac3, Vdr, Vps72, Wbp1l, Wdr1, Xpo7, Ybx1, Ybx3, Ywhae, Zc3h15-ps3, Zfand6, Zfc3h1, Zfp36l1, Zfp638

Gene set: Lead(IV) Acetate-200 mg/kg in Saline-Rat-Spleen-1d
